# bucladesine

Organism: Homo sapiens
Source: DSigDB
Evidence: expression signature from Connectivity Map microarrays

Down in HL60 cells (72):
- ADRB2 (adrenoceptor beta 2)
- AP2B1 (adaptor related protein complex 2 subunit beta 1)
- APOL6 (apolipoprotein L6)
- BICD1 (BICD cargo adaptor 1)
- CAP2 (cyclase associated actin cytoskeleton regulatory protein 2)
- CELF1 (CUGBP Elav-like family member 1)
- CTH (cystathionine gamma-lyase)
- DDX19A (DEAD-box helicase 19A)
- DHX9 (DExH-box helicase 9)
- DNAJB9 (DnaJ heat shock protein family (Hsp40) member B9)
- EXPH5 (exophilin 5)
- FBXO21 (F-box protein 21)
- FZD5 (frizzled class receptor 5)
- GEMIN2 (gem nuclear organelle associated protein 2)
- GTPBP6 (GTP binding protein 6)
- HDAC9 (histone deacetylase 9)
- HGF (hepatocyte growth factor)
- INTS9 (integrator complex subunit 9)
- KCNA3 (potassium voltage-gated channel subfamily A member 3)
- KDM7A (lysine demethylase 7A)
- KLF4 (KLF transcription factor 4)
- KLHL18 (kelch like family member 18)
- LAMP5 (lysosome associated membrane protein 5)
- LINC00667 (long independently transcribed non-coding RNA 667)
- MAPRE2 (microtubule associated protein RP/EB family member 2)
- MYOF (myoferlin)
- NCF1 (neutrophil cytosolic factor 1)
- NCF1B (neutrophil cytosolic factor 1B (pseudogene))
- NCF1C (neutrophil cytosolic factor 1C (pseudogene))
- PCDHGA1 (protocadherin gamma subfamily A, 1)
- PCDHGA10 (protocadherin gamma subfamily A, 10)
- PCDHGA11 (protocadherin gamma subfamily A, 11)
- PCDHGA12 (protocadherin gamma subfamily A, 12)
- PCDHGA2 (protocadherin gamma subfamily A, 2)
- PCDHGA3 (protocadherin gamma subfamily A, 3)
- PCDHGA4 (protocadherin gamma subfamily A, 4)
- PCDHGA5 (protocadherin gamma subfamily A, 5)
- PCDHGA6 (protocadherin gamma subfamily A, 6)
- PCDHGA7 (protocadherin gamma subfamily A, 7)
- PCDHGA8 (protocadherin gamma subfamily A, 8)
- PCDHGA9 (protocadherin gamma subfamily A, 9)
- PCDHGB1 (protocadherin gamma subfamily B, 1)
- PCDHGB2 (protocadherin gamma subfamily B, 2)
- PCDHGB3 (protocadherin gamma subfamily B, 3)
- PCDHGB4 (protocadherin gamma subfamily B, 4)
- PCDHGB5 (protocadherin gamma subfamily B, 5)
- PCDHGB6 (protocadherin gamma subfamily B, 6)
- PCDHGB7 (protocadherin gamma subfamily B, 7)
- PCDHGC3 (protocadherin gamma subfamily C, 3)
- PCDHGC4 (protocadherin gamma subfamily C, 4)
- PCDHGC5 (protocadherin gamma subfamily C, 5)
- PI4K2A (phosphatidylinositol 4-kinase type 2 alpha)
- PIGL (phosphatidylinositol glycan anchor biosynthesis class L)
- RAD51D (RAD51 paralog D)
- RHOQ (ras homolog family member Q)
- RNF144A (ring finger protein 144A)
- RPS6KA2 (ribosomal protein S6 kinase A2)
- RPS6KC1 (ribosomal protein S6 kinase C1)
- SCAMP1 (secretory carrier membrane protein 1)
- SCAPER (S-phase cyclin A associated protein in the ER)
- SLC30A3 (solute carrier family 30 member 3)
- SMARCA2 (SWI/SNF related BAF chromatin remodeling complex subunit ATPase 2)
- SPRING1 (SREBF pathway regulator in golgi 1)
- SRD5A1 (steroid 5 alpha-reductase 1)
- STC2 (stanniocalcin 2)
- TCF7L2 (transcription factor 7 like 2)
- TM6SF1 (transmembrane 6 superfamily member 1)
- TNS1 (tensin 1)
- TRAF6 (TNF receptor associated factor 6)
- TRAM2 (translocation associated membrane protein 2)
- UBE2J1 (ubiquitin conjugating enzyme E2 J1)
- VPS13A (vacuolar protein sorting 13 homolog A)

Up in HL60 cells (232):
AAK1, ABCC8, ABO, ADAM3A, ADAMTS2, ADCY8, ADIRF, ADRA1D, AFDN, AKAP17A, AKAP5, ALDOAP2, ALDOB, ANG, APOB, ARHGEF10, ASAH1, ATP6AP2, AZGP1, BAZ1B, BCL2L1, BFSP1, BHMT2, BRAP, BTF3P11,
CACNB4, CALD1, CALML3, CC2D1A, CCN6, CD226, CDH6, CEACAM7, CORT, CPN2, CYP2U1, DMP1, DNAJB12, DSPP, EBF2, EDA, EEA1, FCAR, FGFR2, FHL1, FKBP5, FLT3LG, FOXA2, FRMD4B, FST,
GABBR2, GBP1, GBX2, GP1BB, GRM8, GTF2A1, GTF2F2, GTPBP4, GUCA2A, H2BC15, HABP4, HLA-DPA1, HMGB1P17, HMGB3P30, HOXA6, HOXB8, HOXD13, HTR7P1, IFT74, IGHA1, IGHG1, IGHG2, IGHM, IGHV3-23, IGHV4-31,
IL1RN, ITGB3, JPH3, KCND3, KCNG1, KCNJ13, KCNQ1OT1, KHDRBS2, KIF1C, KLF4, KRT8P17, KYNU, LAMB1, LARGE1, LILRB2, LINC01963, LMF1, LOC100506282, LOC100996724, LOC100996761, LOC101060181, LOC441259, LOC57399, LOC653513, LRTM1,
MAB21L2, MAF, MAGI2, MAP1A, MAP9, MAPRE3, MARCKS, MID1, MIR622, MORC1, MSMB, MUC5B, MYH3, NACA2, NAG18, NEUROG1, NF2, NKX2-1, NMUR1, NRG1, NRP1, NRP2, OMD, ONECUT2, OR2H2,
PADI4, PAX8, PBOV1, PBRM1, PDAP1, PDE4DIP, PDE6C, PDLIM5, PDX1, PHF2, PKD2L2, PLA2G5, PLCE1, PMS2P1, PMS2P5, PMS2P6, POLH, PPEF1, PPP1R3A, PRB1, PRB3, PRB4, PRMT2, PTGER3, RAB27B,
RAB2A, RALGPS1, RBPMS, RERE, RPL21, RPL21P28, RPS3A, RREB1, RTP4, RUFY3, SCAND2P, SCN2B, SCT, SEMA3A, SEPT5-GP1BB, SEPTIN5, SERINC2, SERPINB13, SGCD, SIGLEC8, SIX3, SLC11A1, SLC12A8, SLC35E3, SLC6A1,
SMARCA1, SMARCE1P2, SMR3A, SMR3B, SMURF1, SNAPC5, SNORA27, SNORD102, SNORD73A, SOX2, SOX5P1, SP100, SPAG8, SPANXB1, SPANXC, SPANXD, SPATA1, SPRR1A, SPRR2B, SPSB1, SPTLC3, SSX1, SUMO1P2, TACR1, TEF,
TESPA1, TF, TFAP2A, TFAP2B, TIGD6, TIMM8A, TJP3, TMPRSS4, TNP2, TRO, TRPC7, TSPY1, TUB, UGT2B17, UNC13A, UTP14A, VPS16, WASL, XAGE1B, XCL1, XCL2, XYLB, ZBTB7A, ZC3H7B, ZNF334,
ZNF385D, ZNF415, ZNF44, ZNF440, ZNF711, ZNF749, ZNF81

Up in MCF7 cells (2):
LINC00273 SNAP23
